CRCGN015_MCF10A_48H:H06
Homo sapiens, Harmonizome dataset Carcinogenome Chemical Perturbation Carcinogenicity Signatures

DMBA 11.11 um perturbation at 48 h in MCF10A (Carcinogenome)

Set type: small molecule perturbation
Association: gene-small molecule perturbation associations by differential expression of gene following small molecule perturbation
Measurement: gene expression by L1000 assay

Increased expression (7):
- CXCR4 (C-X-C motif chemokine receptor 4)
- CDPF1 (cysteine rich DPF motif domain containing 1)
- SLC31A1 (solute carrier family 31 member 1)
- SLC27A3 (solute carrier family 27 member 3)
- DHDDS (dehydrodolichyl diphosphate synthase subunit)
- NUDT15 (nudix hydrolase 15)
- PACSIN3 (protein kinase C and casein kinase substrate in neurons 3)

Decreased expression (5):
- HSPA8 (heat shock protein family A (Hsp70) member 8)
- ZBTB35 (zinc finger and BTB domain containing 35)
- MT2A (metallothionein 2A)
- MAP3K3 (mitogen-activated protein kinase kinase kinase 3)
- HPRT1 (hypoxanthine phosphoribosyltransferase 1)
